Organism: Homo sapiens
Source: Harmonizome dataset LINCS L1000 CMAP Signatures of Differentially Expressed Genes for Small Molecules
Set type: small molecule perturbation
Association: gene-small molecule associations by differential expression of gene following small molecule perturbation
Measurement: gene expression by L1000 assay

Increased expression (27):
IDI1 DHCR7 HMGCR UBE2J1 HMGCS1 SC5D SHB CXADR LSS SCD DHCR24 SQLE INSIG1 CYP51A1 EIF5A FAM117A 1060P11.3 C3 TMEM97 CDK14 RPS4Y1 RHOB FADS1 FDFT1 JUND
FADS2 MSMO1

Decreased expression (6):
HBEGF, IL1R2, LGALS3BP, MMP9, MYBPC1, UCK2

Set: BRD-K32485462_-666_HT29_6.0_h_10.0_um
